Gene set: Comprehensive Specifying Lactogenic Like GSE107419 2
Species: Mus musculus
Database: Enrichr library RNAseq Automatic GEO Signatures Mouse
Study: GSE107419
Set type: genes differentially expressed between conditions of a GEO RNA-seq study

Up-regulated or higher (250):
Ablim1, Abtb2, Adgrg2, Adgrg6, Agpat4, Alcam, Als2cl, Angptl4, Ank, Ano1, Aplp2, App, Appl2, Arhgef10, Arrdc3, Arrdc4, Atp1a1, Atp1b1, Atp6v1a, Atp6v1b1, Auts2, Bbox1, Bcl6, Bhlhe41, Bmf,
Boc, Brinp3, Btn1a1, C3, Cadm1, Casz1, Cbr2, Ccl9, Ccn2, Ccnl2, Cd34, Cd81, Cd82, Cdkl5, Ceacam1, Chadl, Chka, Chst11, Cited4, Ckmt1, Clk1, Clmn, Clu, Cnmd, Col11a1,
Col11a2, Col27a1, Col2a1, Col3a1, Col9a1, Colgalt1, Cpq, Cracr2b, Csad, Csrp1, Cst3, Ctns, Ctsd, Cyp1b1, Cystm1, Ddx17, Dhrs3, Dipk2a, Edem3, Efr3a, Ehf, Lbp, Elf5, Enah, Endod1,
Enpp1, Enpp3, Enpp5, Evi5l, F3, Fam20c, Fam234a, Fbxo31, Fgfr1, Fgfr2, Fibin, Fkbp5, Foxc1, Foxo3, Frmd4b, Fry, Fst, Fth1, Gas6, Gdpd1, Ggt6, Ggta1, Ghr, GM10800, Gm20605,
Gm2a, Gmds, Gnaq, Golph3, Grhl1, Gsn, H2-T23, Hapln1, Hectd2, Heg1, Hexa, Hid1, Hp, Hs3st3b1, Hspa1b, Ifitm10, Igfbp5, Inhbb, Islr, Itga10, Itm2a, Itm2b, Itm2c, Itprid2, Jade1,
Jade2, Kank4, Kit, Kitl, Krt15, Lamb3, Lcn2, Ldlrad3, Lipk, Lmo4, Lpcat2, Map2, Matn2, Megf6, Mfap3l, Mfge8, Mfsd6, Mgat5, Mgp, Micall1, Mknk2, Mme, Mmp15, Msi2, Psap,
Muc15, Nfat5, Niban1, Nipal2, Nqo1, Nrep, Nt5c2, Nudt4, Ogt, Osgin2, Mia, Pam, Papss2, Pde9a, Pdgfc, Per1, Perp, Phlda1, Pik3r1, Pim3, Pitpnm3, Plekhb1, Plekhf1, Plet1, Plod2,
Postn, Ppl, Prelp, Prmt2ip, Prom2, Prr15l, Prss23, Pygb, Rab11fip4, Rab15, Rab4a, Rap1gap2, Rasal1, Rgs11, Rhou, Rhpn2, Rsrp1, Rtl3, Scara5, Scarb2, Scrg1, Sesn1, Sft2d2, Spp1, Shank2,
Shisa4, Shisa5, Slc12a2, Slc25a35, Slc25a48, Slc27a1, Slc38a2, Slc3a2, Slc4a4, Slc5a9, Slc9a1, Smim14, Xdh, Sorl1, Sort1, Sox9, Sparc, St3gal4, St6galnac2, Steap4, Sulf2, Sun2, Taldo1, Tbc1d4, Tcf7l2,
Tcim, Tcn2, Tef, Tfcp2l1, Timp2, Tmem229b, Tns3, Tob2, Tom1l2, Trp53inp2, Tsc22d3, Tspan17, Tubb2a, Txnip, Usp2, Vamp1, Vtcn1, Wfdc18, Wfdc3, Wnk4, Wwp2, Zbtb20, Zfp276, Zfp750, Zhx3

Down-regulated or lower (250):
Ackr3, Adamts5, Adamts1, Aebp1, Ahcyl, Akr1b1, Alyref, Anln, Anp32b, Anp32e, Anxa8, Arhgdia, Asap1, Asf1b, Atp6v0a4, Aurka, Aurkb, Avpi1, Banf1, Birc5, Bub1, Bub1b, Cbx5, Ccn1, Ccna2, Ccnb1,
Ccnb2, Ccnf, Cct3, Cd109, Cdc20, Cdc25b, Cdca3, Cdca8, Cdk1, Cdk4, Cdt1, Cenpa, Cenpe, Cenpf, Cep55, Cfl1, Chaf1a, Cip2a, Ckap2, Ckap2l, Cks2, Col1a1, Coxfa4, Dbf4, Ddx39a,
Dhcr24, Diaph3, Dlgap5, Dnmt1, Dpysl2, Dusp6, Dut, Ect2, Eef1a1, Eif4a1, Eif5a, Emp1, Espl1, Espn, Fabp5, Fads1, Fbl, Fdps, Fen1, Fermt1, Fhl2, Fn1, Foxm1, Ftl1, Fxyd5,
Gm10182, Gm15387, GM20390, H2az1, Hey1, HIST1H2AP, Hmgb1, Hmgb2, Hmgb3, Hmgn1, Hmgn2, Hmmr, Hnrnpa1, Hr, Hsp90aa1, Hsp90ab1, Hspb1, Hspd1, Hspe1, Id1, Ier5, Ifitm3, Igfbp2, Igfbp3, Incenp,
Ipo5, Iqgap3, Itgb3, Jpt1, Kars1, Kif11, Kif18b, Kif20a, Kif22, Kif23, Kif2c, Kif4, Knstrn, Kpna2rt, Krt14, Krt16, Krt17, Krt5, Lbr, Ldlr, Lgals1, Lig1, Lmna, Lmnb1, Lrrc59,
Lrrk1, Lsm4, Ly6a, Lypd3, Mad2l1, Mcm2, Mcm3, Mcm4, Mcm5, Mcm6, Mcm7, Melk, Mki67, Mlkl, Moxd1, Msn, Mthfd1l, Mybbp1a, Mybl2, Myh10, Nap1l1, Nasp, Ncapd2, Ncapg, Ncaph,
Nek2, Nkd2, Nme1, Nme2, Npm1, Nrp2, Nucks1, Nusap1, Id3, Osbpl3, Padi3, Pbk, Pclaf, Pcna, Pcsk6, Pimreg, Pkm, Plk1, Plp2, Pold1, Pold2, Pole, Ppia, Ppp1ca, Prc1,
Prmt1, Psat1, Ptbp1, Ptgs2, Ptma, Pttg1, Racgap1, Ran, Ranbp1, Rangap1, Rbm14, Rbm3, Rhob, Rpl41, Rplp1, Rplp2, Rps12-ps3, Rps2-ps10, Rpsa, Rrm1, Rrm2, S100a10, S100a4, S100a6, Scd2,
Selenoh, Sema3a, Septin11, Serpine1, Serpine2, Sfn, Shcbp1, Shmt2, Slc16a1, Smc2, Snai1, Snrpd1, Snrpg, Socs3, Sox11, Spag5, Spc24, Srebf2, Stmn1, Suv39h1, Tacc3, Tacstd2, Tagln2, Timp1, Timp3,
Tk1, Tm4sf1, Tmpo, Tmsb10, Tmsb4x, Tnc, Tnnt2, Top2a, Topbp1, Tpm3-rs7, Tpm4, Tpx2, Trim59, Tuba1a, Tuba1b, Tubb5, Tubb6, Tyms, Ube2c, Ube2s, Uhrf1, Vim, Ybx1, Ywhah
